Organism: Homo sapiens
Source: Enrichr library LINCS L1000 Chem Pert Consensus Sigs
Set type: genes differentially expressed after treatment with a drug or compound
Resource: https://maayanlab.cloud/sigcom-lincs/#/Download

Up-regulated or higher (249):
LAP3, UMOD, AMACR, EIF5A, RAB31, SLC4A1, DPEP1, POLR2I, PCLAF, CHEK2, REEP5, SOBP, SORBS1, SLC22A8, PGAM1, TIMM9, RHOB, ALDH8A1, SLK, CGGBP1, ATP1B3, TUBB2A, HES1, FABP1, PTBP3,
CYCS, MMP12, PPARG, SRPX, RNF128, RGS17, S100P, LMO2, SPRR3, IDH2, NEBL, DNAJC6, NPHS2, MELK, GNA13, IGFBP5, AREG, MICAL2, CENPU, SPP1, ERG28, SIRT3, ACAT2, SLC12A1, PPIF,
AKAP12, BCL2A1, RBP4, TFCP2L1, COL10A1, SPOCK1, IL6ST, HLA-DRB1, COL5A2, ACAT1, PSCA, CPD, IRF4, TSPAN5, PLIN3, SULF1, FAP, PEX3, SRPRB, PITPNC1, ELP5, PEG3, HAT1, MSMO1, ADD3,
ATP5MC3, MME, LRRC15, PRKCH, FAM216A, CALB1, VDR, HSPD1, EIF5, SATB2, ZNF586, ABAT, HLA-DRA, CXCL5, AK2, HLTF, SMCO4, DNTT, C1QTNF3, THBS2, TGFBR2, HMGCS2, FABP5, C1QBP, CRK,
JPT1, MYB, ME2, CHPT1, PCNA, GPM6B, BCL6, B3GNT2, B4GALT6, MXRA7, HSP90AA1, CNN1, BSPRY, EIF1AY, GLT8D1, TOX3, PAH, HEBP2, GPX2, CD9, EFHD1, APOO, SQLE, MT1X, CRYL1,
SLC35A3, UCHL1, GRPEL1, PEX11A, GREM1, FABP7, SPARC, IFI30, RHOBTB1, CFLAR, NUP85, STAR, MRPS7, MMP1, SLC39A14, TARBP1, TNFAIP3, ODAM, FGFR3, ZNF706, CTSB, SSBP2, UBR5, PCYOX1L, SELENOT,
F2R, ABHD17B, SLC25A12, ARL6IP1, LYZ, TBCB, AK4, TFDP1, E2F2, GINS2, PCDH9, CDK2AP1, COBLL1, TYRP1, CRYBG1, GNAI1, GLUD2, ACTA2, GLUD1, SRPX2, NUMB, F12, PCOLCE2, FGFR4, COQ8A,
PLAU, SRSF1, PAK1, PEBP1, MYO5C, GCA, MTERF3, CARMIL1, MAB21L2, F2RL1, AKT3, AHCYL1, TUBG1, NDUFA7, RAB15, SH3TC1, DNM1L, HACD3, CLDN8, DAZAP2, GLUL, MAN1A1, PRKCA, RMND1, MDFIC,
CD93, OAT, ALDH18A1, SRC, POLR2K, RRM2, CXCL12, EAF2, DMAC2L, FLT3, FKBP5, MMD, DIO1, SPINK1, HILPDA, SLBP, GATM, TF, DMTN, ELOVL2, HPD, CD44, S100A8, AZIN1, ISG20,
DHRS2, CD164, CLEC11A, VCAN, EIF4A3, MRPL18, MRPL3, QDPR, LZTS3, DNAJB1, ARL1, GOLT1B, KCNJ1, BST1, GMDS, BPHL, CD74, PRPF39, ACTG2, PTPRD, RNF14, EAPP, SMAGP, SLC5A6

Down-regulated or lower (243):
ACTA1, ACTC1, ADGRE5, ADGRG2, ADIRF, ADRB2, AIM2, AKR1B1, AKR1C3, ALOX15B, ALOX5, AMIGO2, AMOTL2, ANOS1, ANXA4, APMAP, AQP3, ARNT2, AXL, BEX3, BST2, BTBD3, BTN3A3, C4BPA, CACNA2D2,
CAMSAP2, CASP10, CAV1, CAV2, CCL4, CD40, CDC25B, CFB, CHAC1, CHMP3, CHMP4A, CLCN4, CLDN4, CLGN, CNPY3, CNTNAP2, CP, CPM, CRYAB, CSF2RB, CSTA, CTBP2, CTNND1, CXADR, CXCL14,
CXCL2, CYP4B1, DCLK1, DDAH1, DEGS1, DLC1, DLX5, DMBT1, DNAJA3, DOCK9, DROSHA, EEF1A2, EIF3L, ERBB3, ESR1, ETS2, EXOC3, EXT1, FADS2, FAM13A, FAM13B, FBXO28, FKBP4, FLNC, FLRT3,
FMOD, FOLR1, FRZB, FST, FTH1, FUT1, FXR1, FZD10, FZD2, G6PD, GABRE, GALC, GPNMB, GPR17, GRIA2, GTPBP8, GUSB, HABP2, HEY2, HMGN3, HNMT, HPGD, HSPA4, HSPA8, HSPB8,
IDO1, IGF1, IPO9, IRS1, IRS2, ITGB1, ITPR3, KCNJ2, KCNS3, KCTD14, KDM3A, KMO, KRT14, KRT17, LAMA4, LAPTM4B, LDOC1, LEPROTL1, LIMCH1, LPAR1, LPCAT1, LTF, LY6E, MAGEA4, MAOB,
MEST, MET, MLPH, MMP7, MT1M, MTA1, MTRR, MUC4, MUC5B, MYBPC2, MYL1, MYOT, NAV2, NDNF, NDUFS6, NEFH, NELL2, NES, NFATC3, NIT1, NLGN4X, NLRP2, NMU, NNMT, NOTCH2NLA,
NUPR1, NVL, NXN, OSBPL10, OSR2, P3H2, PDGFC, PDZD2, PER3, PID1, PIK3CA, PIP, PLA2G4A, PLA2G7, PLAAT4, PLEKHA5, PLK2, PLXNB2, PPFIBP2, PPP1R3C, PRR15L, PTN, PTPRC, PYCARD, QSOX1,
RAB13, RAB38, RASA1, RCAN2, REEP1, RGL1, RIN2, RIN3, RND3, RPIA, RRBP1, RTN1, RTN2, RXRA, RYR1, SCGB1D2, SCGB2A1, SCGB2A2, SDC3, SELENBP1, SEMA5A, SFTPD, SHROOM2, SIDT2, SLC1A1,
SLC7A5, SLIT2, SLPI, SMARCD3, SOCS1, SOWAHC, SPRY1, SPRY4, SRD5A1, ST6GALNAC5, STK17A, STS, TARP, TCEAL9, TENT4A, TENT5A, TFAP2C, THAP11, TIMP1, TMEM45A, TMPRSS3, TMSB15A, TNFSF10, TNNC1, TNNC2,
TNNT1, TRIB3, TRIP6, TSPAN12, TTN, TXNIP, UBR4, VAV3, VEGFA, WDR13, WFDC2, WIF1, WLS, XCL1, ZBTB20, ZNF12, ZNF395, ZNF638

Gene list: Bezafibrate
